# LJP006 HCC515 24H-torin-1-1.11

Organism: Homo sapiens
Source: Enrichr library LINCS L1000 Chem Pert
Set type: genes differentially expressed after treatment with a drug or compound
Resource: https://clue.io/

Up-regulated or higher (131):
TCTA, SCNN1A, PIGP, BCAM, HLA-E, MS4A6A, SNHG32, GOLGA8H, ARMCX1, PGLS, MAFB, KLHL24, SQSTM1, TYROBP, HMG20B, SLC16A6, TP53I3, ANXA2, RIOK3, CIRBP, GPR137B, TRAPPC6A, ZNF277, TSC22D3, CTSA,
MARCHF6, APEX1, TRIM22, CCNG2, IDS, HSD17B11, SAT1, LGALS3, MARCKS, LY96, NPC1, RPL36, SEL1L3, SGK1, AHR, SOX4, BEX4, FOXN3, RABAC1, PIK3IP1, EIF1AY, RSL1D1, MYL9, CD163, COL11A1,
IGBP1, GLUL, GATAD1, PSAP, IGFBP7, CAVIN2, IFNGR1, ASCL1, LAMP2, LETMD1, NUPR1, TSPAN4, PRUNE2, NEAT1, CDC25B, VCAN, RCBTB2, MAP2K5, CCNB1IP1, DAB2, FKBP1B, MAFF, SAMSN1, PDGFC, TMEM176B,
TKT, STAB1, NOP53, ORAI3, GALNT6, EIF4B, ADA2, HMOX1, C5AR1, TFPI, ZNF91, AHNAK2, ADIRF, CD52, HLA-DPB1, DUSP4, ATF4, AMDHD2, KLF6, TPP1, LY86, C1QB, H2AC6, CAMLG, LXN,
SYT1, HLA-DRA, GRN, AKR1B1, HEY1, SELENOP, PLIN2, SLC7A7, RGS10, EVI2B, FXR1, SLC7A11, PECAM1, CAST, RNASE1, MSMB, DDX3Y, HBP1, VAT1, DUSP6, PDGFD, POLR1D, HLA-DPA1, BEX1, CD14,
RPS4Y1, HNMT, CDKN1B, OSBPL1A, PDK4, F13A1

Down-regulated or lower (82):
- MCM4 (minichromosome maintenance complex component 4)
- CKB (creatine kinase B)
- TSPAN13 (tetraspanin 13)
- CDC25A (cell division cycle 25A)
- RAD51AP1 (RAD51 associated protein 1)
- PCSK6 (proprotein convertase subtilisin/kexin type 6)
- EED (embryonic ectoderm development)
- CENPU (centromere protein U)
- CAV1 (caveolin 1)
- TRIM2 (tripartite motif containing 2)
- CCND2 (cyclin D2)
- RRM2 (ribonucleotide reductase regulatory subunit M2)
- XK (X-linked Kx blood group antigen, Kell and VPS13A binding protein)
- DTL (denticleless E3 ubiquitin protein ligase adapter)
- INPP4B (inositol polyphosphate-4-phosphatase type II B)
- APOBEC3B (apolipoprotein B mRNA editing enzyme catalytic subunit 3B)
- PDGFRA (platelet derived growth factor receptor alpha)
- CCND1 (cyclin D1)
- PGCKA1 (PDCD10 and GCKIII kinases associated 1)
- GINS2 (GINS complex subunit 2)
- SERPINE2 (serpin family E member 2)
- GINS1 (GINS complex subunit 1)
- NAT1 (N-acetyltransferase 1)
- PLOD2 (procollagen-lysine,2-oxoglutarate 5-dioxygenase 2)
- TFRC (transferrin receptor)
- FABP1 (fatty acid binding protein 1)
- CDC6 (cell division cycle 6)
- ALDH1A3 (aldehyde dehydrogenase 1 family member A3)
- FASN (fatty acid synthase)
- CA2 (carbonic anhydrase 2)
- MCM3 (minichromosome maintenance complex component 3)
- CTPS1 (CTP synthase 1)
- ITM2A (integral membrane protein 2A)
- PSPH (phosphoserine phosphatase)
- ATP1B1 (ATPase Na+/K+ transporting subunit beta 1)
- ICMT (isoprenylcysteine carboxyl methyltransferase)
- ENAH (ENAH actin regulator)
- ATAD2 (ATPase family AAA domain containing 2)
- PCNA (proliferating cell nuclear antigen)
- IGFBP3 (insulin like growth factor binding protein 3)
- HGD (homogentisate 1,2-dioxygenase)
- PNP (purine nucleoside phosphorylase)
- SHCBP1 (SHC binding and spindle associated 1)
- MYBL2 (MYB proto-oncogene like 2)
- FGFR4 (fibroblast growth factor receptor 4)
- TIMELESS (timeless circadian regulator)
- RGS2 (regulator of G protein signaling 2)
- TK1 (thymidine kinase 1)
- FANCI (FA complementation group I)
- AK4 (adenylate kinase 4)
- LTF (lactotransferrin)
- H2AX (H2A.X variant histone)
- TCL1A (TCL1 family AKT coactivator A)
- POLE2 (DNA polymerase epsilon 2, accessory subunit)
- SFN (stratifin)
- RCAN1 (regulator of calcineurin 1)
- MALL (mal, T cell differentiation protein like)
- FEN1 (flap structure-specific endonuclease 1)
- ATP6V1D (ATPase H+ transporting V1 subunit D)
- MMP12 (matrix metallopeptidase 12)
- TRIP13 (thyroid hormone receptor interactor 13)
- GAL (galanin and GMAP prepropeptide)
- MCM10 (minichromosome maintenance 10 replication initiation factor)
- FOSL1 (FOS like 1, AP-1 transcription factor subunit)
- TYMS (thymidylate synthetase)
- CCL2 (C-C motif chemokine ligand 2)
- SCD (stearoyl-CoA desaturase)
- CEACAM1 (CEA cell adhesion molecule 1)
- TUBG1 (tubulin gamma 1)
- MCM6 (minichromosome maintenance complex component 6)
- NES (nestin)
- TNC (tenascin C)
- RFC5 (replication factor C subunit 5)
- DLK1 (delta like non-canonical Notch ligand 1)
- G0S2 (G0/G1 switch 2)
- PEG10 (paternally expressed 10)
- TF (transferrin)
- EBP (EBP cholestenol delta-isomerase)
- E2F2 (E2F transcription factor 2)
- RAD51 (RAD51 recombinase)
- KIF20A (kinesin family member 20A)
- COL15A1 (collagen type XV alpha 1 chain)
